MGS1341 Murine male age10to12w heart v adipose GSE9954
Mus musculus, Enrichr library SysMyo Muscle Gene Sets

Study: GSE9954
Set type: genes differentially expressed in disease samples or models against controls
Resource: http://sys-myo.rhcloud.com/

Up-regulated or higher (151):
Cabcoco1, Nppa, Mylk3, Corin, Ckmt2, Asb14, Ank, Csrp3, Nrap, Tmem38a, Pgap4, Sgca, Ankrd1, Dsp, Scube2, Atp1b1, 2310002L09Rik, Vdac1, Lrrc2, Itgb1bp2, Pfkm, Ppp2r3a, Slc25a4, Tecrl, Mb,
Kcnd2, Tmod4, Pcp4l1, Casq2, Actc1, Coro6, Me3, Sh3bgr, Tnni3, Plet1os, Adprhl1, Cmya5, Eef1a2, Cap2, Eno3, Cacna1c, Rcan2, Asb15, Actn2, Asb11, Crip2, Cryab, Dsg2, Gpsm1, Slc25a13,
Hspb6, Mybpc3, Ppif, Apobec2, Cox6a2, Txlnb, Mlf1, Fhod3, Pkia, Retreg1, Sgcg, Tesc, Cavin4, Hjv, Coq8a, Cox8b, Pgam2, Cox7a1, Kcnip2, Ndrg4, Synpo2l, Gmnn, Clip4, Got1, Hopx,
Myoz2, Tcap, Tmem144, Asb5, Hspb3, Fhl2, Acot13, Gpc1, Tnnc1, Slc25a34, Smpx, Mtfp1, Srl, Lmod3, Asb2, Cacnb2, Plaat1, Ryr2, 1110002E22Rik, Dhrs7c, Rbm20, Chchd10, Ttn, Lmo7, Hspb7,
Fgf13, Ccng1, Mfn1, Nebl, Lrtm1, Pln, Rpl3l, Popdc3, Tnnt2, Tmod1, Fam174b, Frmd5, Smco1, Fitm1, Gpr22, Trim63, Pygm, Tuba8, Macrod1, Ca14, Myom2, Klhl41, Myh6, Rbm24, Lmod2,
Fblim1, Idh2, Acss1, Myot, Obscn, Kcnj3, Nppb, Ckm, Gm11716, Gja1, Coq10a, Perm1, Atp2a2, Trdn, Ldhb, Ldb3, Actr3b, Yipf7, Myl2, Usp28, Fndc5, Slc47a1, Trim54, Klhl30, Myl3,
Perp
